WZ4002 NSCLC-Parental PC9-GR2 24hrs GSE75602
Homo sapiens, Enrichr library RNA-Seq Disease Gene and Drug Signatures from GEO

Study: GSE75602
Set type: genes differentially expressed between conditions of a GEO RNA-seq study
Resource: http://www.ncbi.nlm.nih.gov/geo/

Up-regulated or higher (498):
PPT1, MUC1, KRT13, DHCR7, EEF1G, CCDC6, PLXNB2, GPRC5B, VTCN1, MUC16, IFFO2, ZBED10P, LAPTM4A, NEDD9, CASTOR3P, KRT5, MVP, PRXL2A, NUCB1, RAB15, TUFT1, PATJ, MTRNR2L4, HDLBP, SHROOM3,
CTSD, PTPRH, KLK6, CBX6, FAM114A1, SLC45A4, SCPEP1, CRIM1, ADAM9, DAPK1, TKT, CXXC5, CNNM4, LENG8, EIF4EBP2, ZFHX3, KRT18, RAB11FIP4, CLINT1, STT3B, GTF2I, GRN, EEF2, CLDN4, TMEM165,
INHBB, IRX3, ANO6, SMIM14, HSPA1A, YPEL3, GBP2, SCD, HEXIM1, UCP2, TINAGL1, RPL10, BMF, CGN, MSMO1, B4GALT5, ABHD2, CTDSPL, MARCKS, SYNE2, MORF4L2, NHSL3, SOX4, RALBP1, ESYT2,
CTSA, LY6E, EPHX1, ACACA, GBP3, C1QTNF6, DTX4, GSN, IL13RA1, PLPP3, FRK, TACSTD2, FHL2, MAGEA4, CHP1, EZR, CRABP2, CALR, TFG, RPS9, PBX1, ANXA8, HSPB1, CAPN5, UGT1A6,
KRT15, CYBRD1, PERP, DENND4C, ERBB3, LASP1, PLXND1, TMBIM1, SP6, SGPP1, MPZL2, IDH1, MB, RPL13A, MAGED1, EIF3L, DAZAP2, BCAS1, RTN3, TPM1, LIMCH1, ATP6V1B1, OCLN, TSPAN1, GPR107,
KCNS3, PLS3, CD9, ELOVL5, AHNAK, ARID5B, PTTG1IP, SLC12A2, LAMA4, TMC4, EPAS1, OPN3, OLFML3, LRP11, SCNN1A, SLC1A6, CTDSP2, ASS1, CMBL, SYT12, SUSD6, FMR1, CASP10, DBI, ST13,
BCL2L11, CALCOCO1, SGSM3, SLCO3A1, DNAJB2, SNX33, IFNGR1, BCL6, ANKRD13A, HMGCS1, ERMP1, PSCA, MTRNR2L6, WNT7B, TAB3, P2RX4, UPK2, RNF114, ACTG1, APOL6, TGFBI, PTPRK, VWA1, CDA, HACD2,
MARCKSL1, CAVIN1, LPCAT3, DDX17, TMBIM6, TNFRSF21, VGLL1, STS, PDXDC1, CTSH, ALPG, SPNS2, SPINT1, PTPRF, STARD13, MKRN1, HNRNPH2, CERS4, MVD, DDR1, TMEM123, RPL28, ICAM1, DEPP1, RPL13,
CYP51A1, SPP1, WFDC2, LAMB2, REPIN1, FAM174B, OAT, VOPP1, NTN4, LGALS3, MT-ND1, KRT8, MAL, RPS6, ISYNA1, PIK3C2B, RRBP1, ST14, TTC3, EEIG1, CILK1, C3, CD164, PABPC1, DMBT1,
GDE1, TRIM29, TMEM127, TJP3, APMAP, B3GNT7, MSI2, CPAMD8, SLC2A3, PINK1, C6orf132, TAGLN2, UBE2D1, CFB, CTSV, RPS27, PDS5B, YPEL5, AGFG2, GNS, CELSR1, HDAC5, TRIM56, CARHSP1, B2M,
TSKU, ZFP36L2, MTA3, IGFBP5, SC5D, JUND, LRG1, RAB5B, RAB11FIP1, PSAP, ATP8B1, RAB27B, EHF, TACC1, FBP1, CCNG2, QARS, ERGIC3, F11R, AMOT, SLC25A6, NHERF1, HLA-C, ADAM10, TNFAIP2,
SORT1, SLC44A2, SGK1, CHD3, RBM47, SUN2, UGCG, SYTL2, HLA-A, SEMA5A, GALM, INSR, ZFAND5, FOSL2, UBQLN2, NPEPPS, GPRC5A, TMEM45B, SVIL, INSIG1, GSTK1, PTPRU, CASP14, CCDC80, VMP1,
TMEM94, CDH1, CAMK2N1, MT-CO1, RARRES1, WWC1, PLD1, FGD3, PALMD, DSTN, KRT4, KRT16, TRAFD1, AMFR, PDLIM1, CLU, KIF13B, CELSR2, TNS3, ARHGEF12, OBSL1, FOXO3, TIMP3, TBC1D1, TINCR,
PARP14, CAPN13, FBLN1, MYL6, MAGED2, BHLHE41, HEG1, CHST15, GRAMD2A, STAT3, CTSL, IRF1, GALNT2, SELENOP, S100A10, GABARAPL1, NOP53, AZIN1, PRSS23, MYH14, MT-CO3, ATP11A, ERG28, DOCK8, LOXL4,
PAQR7, ATP9A, ELF3, KDM1A, NR2F2, FXYD3, SH3GLB2, AHCYL2, TSC22D3, TAPBP, STRA6, PPP1CB, CREB3L2, CAMK2G, SLC39A11, HMGCR, QPRT, NFYB, MAB21L4, NR2F6, CITED2, JUP, ABCC5, PDE4DIP, LITAF,
TMPRSS13, ALDH3B2, RDH10, RAB31, CYP4F3, HLA-E, EFCAB14, GLUL, ADGRF1, SQLE, PTGIS, ATG9B, PNKD, FBXO32, OS9, RPL9, CAST, UBE2H, NPC2, TOB1, IDH2, PABPC4, HK2, MUC20, SPATS2L,
SERPINB5, IGFBP3, MTUS1, GM2A, RPS18, EXT1, VCX3A, FER1L4, NAV1, SGPL1, DHCR24, ASAH1, JPT2, EEF1A1, YPEL2, WWP1, NCOA4, DAG1, DENND2B, SREBF2, MTRNR2L1, SGMS1, ARPIN, POR, LRP10,
STEAP4, SKAP2, PTGES, KLF5, ANPEP, LTBP3, RIPK4, NECTIN1, FARP1, TMEM59, PLEKHA7, USP24, PRSS22, CD24, LIMA1, BICDL1, SRI, EPS8L2, RPL41, GTF2IP4, FASN, ALPP, UBL3, TMC5, KRT19,
TRIM31, MYO6, HSPA1B, GPX2, PTK7, KTN1, ARRB1, GPD1L, TMEM139, SAT1, PROM2, NBR1, MCF2L, ACTN4, BCAM, MTRNR2L8, ATP6AP1, CTNND1, SPECC1, TCF25, EFNA1, CACNG4, TM9SF2, ERBB2, GPX4,
KLK5, TIMP2, SIK2, RXRA, ANXA11, NEBL, TNFSF10, ANXA8L1, MAN1A1, PIEZO1, ABHD12, ANXA4, PLAAT3, PIK3IP1, PNPLA2, STK38, CDH3, RPL36A, MTRNR2L12, SH3YL1, SLC39A7, TP53INP1, RPS11

Down-regulated or lower (498):
NCF2 CDCA5 DDX21 SLC43A3 LDHB ACTR3 EGFR GHITM EIF4A2 UBE3C ARPC1A CBX3 SEL1L3 XPO1 CYC1 XRCC6 H1-0 ANO1 CBX5 SLC16A1 HNRNPC MATR3 SLC35F2 IRAK1 BCL2L1
FLNB CD55 NFE2L3 HDGF SNRPB LAMC2 PHGDH CDCP1 ITGA2 HMGB1 DPYSL2 UGGT1 RANGAP1 DIAPH1 MCM3 ITGB5 SIPA1L1 RPL24 SLCO4A1 EIF4G2 TNFRSF12A NUCLEOLIN RPL18A FUT8 SLC7A1
HYOU1 MACROH2A1 TGM2 FLNA SPTBN1 GAPDH CAPZA1 CNBP POLD2 SACK1H EIF3A SMURF2 PDIA6 CCT7 GPAT3 YWHAQ PXN TOP1 HNRNPA2B1 CARD11 NOP56 SSR3 XPOT TRIOBP DEPDC1
CNOT1 LRRFIP1 FKBP4 DYNC1H1 AKR1B1 UBASH3B ATP5F1B GNB1 IPO5 PVR PKN1 ASNS SARS1 NAP1L1 TUBB4B LAMA3 RPL5 ITPRID2 NIBAN2 FOXK1 HNRNPD LARS1 BTF3 PDE2A GPT2
CDC42EP1 LAMA5 CAPN2 NME2 TES CAP1 TRIB3 NSD2 WARS1 SELENOI HSP90AA1 HNRNPAB CLTC DUSP5 UBE2S UCHL1 SBF1 KPNB1 ECT2 LAMB3 PSPH MT-CYB ABCC3 EIF3B KPNA4
PTGES3 SLC38A1 ITCH TXNDC5 RSL1D1 S100A9 OAZ1 HSPA9 NARS1 ALDOA LMNB2 HNRNPH1 DDIT4 FARSB MAL2 CCT6A ATP5MC3 IARS1 YWHAZ CCND1 ANXA5 RHOC NPM1 ARHGEF2 GRB10
NQO1 MYC AMIGO2 LDLR CSNK2A1 FTL PSMD1 TRIB2 PRRC2A HMGB2 DKC1 AKR1C2 EIF1 PHLDA1 EMP1 RAN HMGA2 NCAPG2 EIF5 AKAP12 SACK1A ITPR3 LARP1 MT-ND2 CANX
RAB5IF PGK1 ANP32B DUSP6 PSMA7 SF1 SQSTM1 PSAT1 ALDH3A1 H3-3B FAM120A SERBP1 ATP2B1 ANXA2 PRELID3B PSMD2 PCDH1 PLXNA1 AHCY ITGB4 CCT3 ATAD2 MYADM CKAP5 NUP205
SLC3A2 CYCS ATIC H2AZ1 PAICS ZFP91 CALM2 FANCI MSN TPM4 ATXN2L NUCKS1 DCBLD2 EIF3I G3BP1 RBMX RPL6 TCEA1 ATP1B1 TXNRD1 ODC1 HNRNPU DUSP4 LCP1 CTNNAL1
IL33R KLC1 SLC1A5 CSTB PHLDB2 PTPN12 EPCAM CANT1 LRATD2 AKR1B10 HKDC1 ATP13A3 MCM7 TRIM25 MARS1 TRIM16L YWHAE HNRNPL THBD DNAJC10 PRNP SLC7A5 PPIF PGAM1 MTHFD1
PRDX1 ADGRF5 MAPK13 EIF1AX PPIA MAP1B ITGB1 CDK1 FOSL1 MPRIP XRCC5 AKR1C1 BZW1 PTMA GCLM KIF5B MBNL1 PODXL NRP1 NAA50 RPS27A HAT1 HNRNPA3 HIF1A NDRG1
GDF15 HSPA8 RAC1 MET HSP90AB1 S100A16 OLA1 LIF SFPQ GART ITGA6 GLUD1 CSDE1 RRM2 PA2G4 VARS1 CCT2 SEC61A1 EIF3C TCOF1 NT5E RAD21 DLST PRPF8 CSE1L
YWHAB ALCAM NCKAP1 TCP1 EIF2S2 ATP5F1A MTDH LSM4 STK24 BCAR3 HPCAL1 RPL35A CLIC1 IPO7 TUBA1B GJB3 RPL8 COL8A1 ITGA3 EPRS1 TMSB4X CYP4F11 VEGFA TUBB MAP4K4
COTL1 SULF2 SHMT2 ATP1A1 ACSL3 SLC25A5 PLEC TOMM40 ETV5 STC2 ATP2A2 SET MKI67 SF3B3 PLAU CLPTM1L YBX1 AHCYL1 RACK1 NAMPT NCOR2 CCNA2 MTHFD2 ABCC1 SRXN1
EPHA2 GARS1 MT-ND4 SLC20A1 SLC7A11 MBOAT2 EFNB2 HSPA4 DNTTIP2 APLP2 TPM3 UBA2 UBC PKM PLAT TOP2A PYGB DDX5 SERPINE2 CCT4 CCNB1 S100A14 MELTF HSPA5 KPNA2
ASPM GNAS FSCN1 ALDH1A3 CKAP4 FERMT1 GLS TTLL12 RPL19 CFL1 RPS23 EIF4A1 KRT81 EIF5A LRRC59 NAMPTP1 UGDH NIBAN1 GSPT1 ASPH SMC4 MT-ND6 HNRNPH3 PFN1 TNRC18
GNG12 TNPO1 HNRNPA1 YBX3 ILF3 HBEGF PRMT1 ERRFI1 CHCHD2 NCAPD2 LRPPRC CALB2 FKBP1A NUP210 RPL4 RPL35 TPX2 HSP90B1 BCLAF1 PHC2 GPI JAG1 PTBP1 PTPN11 ANXA1
LAMB1 HSPD1 STIP1 TOMM70 SRSF3 DEK MIF ENO1 RCN1 RPS17 HNRNPM RPS12 TMED10 ACTB EIF4G1 NME1 YWHAG MACF1 MTPN IGFBP4 PCNA TARS1 CDCA7L PPM1G SH3KBP1
CD44 IQGAP1 SEMA4B RTN4 PRKDC PPP1R14B UPP1 ADAMTS12 AKR1C3 ANLN HMGN2 SRSF1 RCC2 CENPF LDHA AP2B1 CCT5 GNAI3 RPS7 YARS1 TPI1 ANKRD11 EIF4H SLC38A2 DHX9
CALB1 CTNNB1 IGF2R RAB10 CLIC4 SSRP1 CEACAM6 ALDH3A2 COL6A1 RHOF LBR TPD52L2 STK17A RPL7L1 CAV1 STRAP TXN TUBA1C MCFD2 HNRNPK GIPC1 IRS1 ATF4
